# GABRG1 knockdown 96h A549

Organism: Homo sapiens
Source: Enrichr library L1000 Kinase and GPCR Perturbations
Set type: genes differentially expressed after knockdown, knockout, mutation or overexpression of the named gene
Resource: https://clue.io/

Up-regulated or higher (300):
AZGP1P1, TIMM44, NUSAP1, KLF17P1, PON1, GPR88, SYT12, LCN1, HRH4, CRYBB2, TBCCD1, ZMAT5, RPL24, CRYBA1, MAGOH2P, RXFP3, MPL, TIMM8A, CPLX2, TACR3, HOXD12, STK38, FAM174B, RPS15, PHKB,
RAVER2, KRTAP2-4, VPS33A, FASTKD4, FSTL4, GOLGA6A, FOXD3, ESRRB, ZBTB7A, LARP7, IFNA10, IL20RA, MNAT1, SPAG11A, DUSP13B, ADAM18, RPL5, KIR3DS1, DHDDS, CNR1, SEPTIN4, RAB28, DSC3, FRMPD1, GRIP1,
WNT1, KISS1, PRDM10, TAS2R7, UPB1, ZNF81, CDK4, LY6G6E, ENDOU, GRK4, ACKR5, HHIPL2, MYL2, GP5, LOC100508797, PPM1E, NR2C1, MGC2889, VPS8, FARP2, CA3, RGS19, KIF13A, SLC66A3, LOC100287590,
PTGIS, CYP2A7P1, MSH4, CHODL, LIAS, EVI5, PKD2L2, NAT8, CHEK1, MYL12A, MB, RBMY2FP, OR7E19P, TMEM238L, ATP8B3, OGA, DMTN, UFL1, PI4K2A, SH3PXD2A, PLSCR2, GRIK1, RECK, WDR73, RPS2P45,
SIKE1, DDX49, ZFHX2, SLC25A30, H2AC16, BTG4, CNR2, PIK3R4, MRPL34, RBFA, GARNL3, MYOM1, MTRF1L, CEP290, ZFR2, HBE1, HES2, TAAR5, SLC6A2, EGR4, L3MBTL1, AMELX, NRDE2, MYT1, RPS14,
PARD6B, MRPS11, KRTAP9-9, LOC100128640, CABP2, OR12D3, TEDC2, GPSM3, VN1R1, SLC6A7, KCNQ2, SMPX, PART1, NLGN4Y, SIRT7, BCKDHB, ADAMTS6, TTLL5, LTF, BMAL1, ADRB3, KHDC1L, ACSBG1, RPL3L, TAS2R14,
SHH, ZNF471, CDK5R1, MTF1, DPF3, TAPT1, BMP8B, AKAP8, RAD51D, GLE1, CCDC33, ZNF287, AOC4P, KAZN, RPSA, BTBD7, RABGGTA, FBXO22, NEURL1, PTTG2, ATRX, WNT3, PDE6H, RAPSN, HS3ST3B1,
LDHA, LOC400084, PDPK1, MRPL41, SERPINA10, NDUFS2, BCLAF1, MST1L, CFAP74, IMPG2, PGRMC2, MYB, FAM149B1, CYLD, PLA2G2E, TMEM143, SLC52A1, LAMB4, LOC100127886, LPAR4, RAD52, IDI2-AS1, RARB, GRB7, RAPGEF3,
USP34, ITGB1BP2, GHRH, DYRK2, SLC4A5, CAV3, TMEM144, TREX1, SLC5A4, RAP1GAP, KCNIP2, CDADC1, CYP4F2, CNTN2, WNK1, AFF1, IQCE, ZC3H7B, LAMA2, IFNA7, IL9R, DUOX2, HTR7, NABP1, KLHL4,
DENND6B, RPS3A, CCNK, TTF2, AANAT, GNAT1, ZBED4, SSUH2, UNC5C, NR6A1, WRNIP1, MLNR, CRACDL, PLA2G2F, LBP, WDR25, LZTS1, RPS10, OR12D2, DDR1-DT, TYMS, TNP2, TPT1, LRTM1, ZNF688,
RAD51C, CCNB1, MED14, RPS23, KRTAP1-3, UBE2V2, ALOX12, FLRT2, KCNA2, SLCO1A2, MROH9, SLA, NRAP, POLR3C, PKP1, GADD45GIP1, NUDT7, HTR6, DGCR6L, CPT2, XRCC4, VPS13D, DHODH, TAS2R10, DNAH17,
ZNF74, RAD17, CACNA1E, RAB4B, ZNF816, NCR1, GNAT2, GRB2, ZNF839, POU4F3, CD22, OR52A1, ORC5, COX10, CAMK2B, RTF2, ECI1, KCNB2, ODAD2, EPS15L1, PPY2P, VENTXP1, COL9A2, GPATCH4, NAG18

Down-regulated or lower (300):
TMEM39A, SOS2, ZFP37, PFN1, SPHK2, CMPK1, RPS6, NME1, POLD2, COLGALT2, PIGC, PRKAB1, FCRL2, TRMO, ARID4B, RAN, PTGER3, C6orf47, EEF1G, CRYBB2P1, POU5F1B, PCDHGA11, BCHE, HARS1, FYN,
WASHC4, UROD, CEND1, C1QBP, SEMA4F, PICALM, SEC24C, CILK1, SOCS3, IARS2, FZD8, ZNF177, SUN2, PRSS23, GPT, FGF16, RPP14, BCL2L2, ENOPH1, CAPN11, USPL1, HAAO, CLP1, ZNF212, PGRMC1,
SPEF1, STUB1, BTN3A2, DRC4, PPIB, LOC80054, OGFR, IL24, CPSF4, PACRG, CEMP1, LTBR, ALAS1, RNF121, SLC5A5, GNPTAB, PSMB6, CHAD, BCL2L11, PCLAF, ARNT, PHF7, PML, KPNA3, MMP14,
ULBP2, ITGA10, CDHR5, UTRN, ATP1B1, DOCK10, ESYT1, RPLP1, STAG2, UGT8, TBK1, FAM53C, CPD, CH25H, PNLIP, RAB30, ASPH, SPTLC1, METTL1, HKDC1, NFRKB, UTP20, MAGEC2, DNAH2, NDUFA9,
PROCR, RPS3, SYDE1, HNRNPUL2, JTB, SS18L2, PLPPR2, DNPEP, NUBPL, PCDHA3, LFNG, GJC1, MAP4K2, RPAP1, PSPC1, BCAP29, PIGQ, B3GNT2, OR3A2, STAT6, CEP97, STARD3, HABP4, PHB2, PRORP,
MRPS22, MON2, MTHFR, NAA80, NSL1, NECTIN1, INPPL1, SAA3P, C11orf16, ACAA1, PHOX2B, EMP1, CXCR5, PEX10, MTMR6, NDUFB1, SAMD4A, PACSIN2, TPI1, ZNF764, ZNF197, ACTR5, DBNDD1, ADAM10, CAPN10,
GMPR2, PLCB2, BOK, C11ORF48, ATP13A3, PRSS3, AKAP11, FOXD2, LOC100507630, ST13, SPCS1, GDF15, NECTIN2, RNF2, MNX1, KCNK7, SLC38A2, ZDHHC18, LSG1, CCDC7, NECAB3, MITF, HTR7P1, GPAA1, ASTE1,
KCNC3, NENF, MADCAM1, MTNR1B, FAAP100, KLHL36, LOXL2, NKX2-5, APEH, QSER1, CXCR6, PDX1, SCARB1, THOP1, AK2, RETREG2, S100G, HOXC13, SLC7A8, ACTN4, LTB, SNAPC2, PNMA2, GADD45A, B3GNT4,
DENND4C, KIR2DL2, HMGB1, GSTT2, NPAS1, PSMB5, C11orf24, CNTNAP2, ROS1, EPS8, TRIM2, TKT, RNF208, MKLN1, LILRA6, RAD54L2, ARL8B, CAV1, TXNRD1, PPP1R17, CRYGC, FCGR2B, RAB1B, NIPBL, FUZ,
APOLD1, CSNK1G1, KCNQ4, HTR5A, RHOQ, HNRNPR, H2BC6, SYT13, GSTT4, PHACTR4, TAOK2, NUP107, TUBG2, RPL31, C3orf52, TRIM3, OCRL, CROT, TIMM22, ENTPD6, MBD3, CSF3, ZSWIM8, TM9SF4, SMAD6,
OSBPL10, HGC6.3, BORCS6, SMG5, PRKN, NT5E, VCL, USP11, TSC1, ABCB1, GCA, POU6F1, GTF3C5, IL17RC, APOBEC1, ACAT1, PSD, INSL6, GSK3B, TUBA4A, ITFG1, AMBRA1, GVINP1, CYTH1, PRLR,
NUCLEOLIN, CRISP2, KRT81, CFTR, LOC100129648, SOCS1, CSNK1G3, FOXM1, EI24, MELTF, DPYSL2, ARHGEF3, HSD17B7, SEPTIN8, SH2D1A, SF1, SAXO6, JAK2, ZWINT, RANBP2, KCNC2, SIGLEC8, CALCOCO1, NDEL1, STOML2
